Organism: Homo sapiens
Source: Enrichr library Table Mining of CRISPR Studies
Set type: hits from tables of published CRISPR screens

Genes (31):
- SPAG11B (sperm associated antigen 11B)
- HAMP (hepcidin antimicrobial peptide)
- AZGP1 (alpha-2-glycoprotein 1, zinc-binding)
- BHMT (betaine--homocysteine S-methyltransferase)
- LCN9 (lipocalin 9)
- TTC36 (tetratricopeptide repeat domain 36)
- UOX (urate oxidase (pseudogene))
- PATE4 (prostate and testis expressed 4)
- APOC3 (apolipoprotein C3)
- ORM1 (orosomucoid 1)
- PLG (plasminogen)
- HAAO (3-hydroxyanthranilate 3,4-dioxygenase)
- SERPINC1 (serpin family C member 1)
- HPX (hemopexin)
- FABP1 (fatty acid binding protein 1)
- APOA2 (apolipoprotein A2)
- ALDOB (aldolase, fructose-bisphosphate B)
- APOA1 (apolipoprotein A1)
- SAA2 (serum amyloid A2)
- LCN8 (lipocalin 8)
- APOM (apolipoprotein M)
- GPX5 (glutathione peroxidase 5)
- SLC38A3 (solute carrier family 38 member 3)
- DEFB130A (defensin beta 130A)
- HPD (4-hydroxyphenylpyruvate dioxygenase)
- FGB (fibrinogen beta chain)
- SPINT4 (serine peptidase inhibitor, Kunitz type 4)
- NAT8B (N-acetyltransferase 8B (putative, gene/pseudogene))
- PON1 (paraoxonase 1)
- MIR192 (microRNA 192)
- CPS1 (carbamoyl-phosphate synthase 1)

Set: Characterization dysregulated rnas, PMC6557477 (Table1)
Study: PMC6557477
